# Gallic acid (hydrate)_SW48

Organism: Homo sapiens
Source: Harmonizome dataset Tahoe Therapeutics Tahoe 100M Perturbation Atlas
Set type: drug perturbation
Association: gene-drug perturbation associations by differential expression of gene following drug perturbation
Measurement: gene expression by RNA-seq

Gallic acid (hydrate) perturbation in SW48 cell line (Tahoe Therapeutics)

Increased expression (100):
HSP90AB1, HSPA5, HSP90B1, HSPA8, IMMP2L, HSP90AA1, HNRNPA2B1, RPS12, TPT1, DYNC1H1, BIRC3, RPS6, HSPD1, LDHA, IER3, FHIT, SET, RPS3, ENO1, NPM1, RPL23, SQSTM1, RPL37A, ANXA1, HNRNPU,
DNAJC5, GBE1, EIF4B, RPS8, EIF3A, RPL26, RPL3, ZFP36L1, EEF1A1, HILPDA, PRRC2C, KDM5C, BNIP3L, BAZ1B, ATRX, LRBA, RPL4, CANX, RPS7, MACF1, EFNB2, CHD4, EIF4G1, WWOX, RPS27A,
HDLBP, TGFB2, EEF2, SAMD4A, AHNAK, MGAT5, KTN1, EPRS1, RPL36, TOP2B, PLAUR, DIAPH2, SKI, RAD50, HNRNPR, EPCAM, SRRM2, AFDN, LARS1, SMARCA5, RPS17, DNAJA1, CEP290, RPL35A, MYO5B,
HNRNPA3, CLIP2, SAFB2, RCC1, TAF1D, RPL14, SMG1, DUSP6, SENP5, ERO1A, FOXK1, PRELID2, TCP1, NCEH1, RPS2, EIF5B, ANXA2, TEAD1, PNN, KRT18, LOC112694756, SLC1A5, FUBP1, EMP1, CALR

Decreased expression (100):
CD55, GAPDH, PABPC1, EGR1, FERMT1, HMGA2, CD36, PHLDA1, LMO7, EGFR, GPRC5A, ITGA2, RCOR1, SCD, PTK2, EZR, COG5, SETD5, MAP4, FOSL1, TXNRD1, MBOAT2, VTI1A, ACTG1, RNF43,
AP2B1, S100A10, VMP1, RABGEF1, LAMC2, MTUS1, SLC7A1, MPRIP, OXR1, RUNX2, NTSR1, RALGPS2, ZFAND3, AKAP13, DIAPH3, MTHFD1L, PDE4B, SLC4A7, MARK3, EPS8, FBXO11, ANK3, PKP4, ACTN4, OSBPL3,
ASNS, RPS15, GRB10, PDLIM5, SNX9, LPP, CDK13, BRD2, RBM25, RFX7, PARD3, HMGA1, IARS1, PTMA, VPS13A, NBAS, FHL2, RPL32, TCF7L2, NUP50, BIRC6, ANKRD28, WASF2, SH3D19, LRP8,
ATXN7L1, ACBD6, BRD4, ENO2, ATP5F1B, DCBLD2, MKI67, CMSS1, CCND1, TPM4, RPS5, MBNL1, NT5E, FLOT1, DDAH1, WAC, RAP1B, WNK1, DOCK5, EIF1, RPS23, EHBP1, SPATA13, NEK7, P4HB
